# CRCGN014_HEPG2_3H:J20

Organism: Homo sapiens
Source: Harmonizome dataset Carcinogenome Chemical Perturbation Carcinogenicity Signatures
Set type: small molecule perturbation
Association: gene-small molecule perturbation associations by differential expression of gene following small molecule perturbation
Measurement: gene expression by L1000 assay

alpha-methyldopa sesquihydrate 40.0 um perturbation at 3 h in HEPG2 (Carcinogenome)

Increased expression (28):
MINDY1, ADRB2, INPP4B, BACE2, ABCC5, KCNK1, HOXA10, VGLL4, COPS7A, MYLK, MX2, ALDOC, HERC6, IKZF1, SYNE2, CHN1, DCUN1D4, STXBP2, MLLT11, UBQLN2, RNF144A, FRAT1, SRC, MXRA5, CXCL2,
RELB, PPARG, MAGEA12

Decreased expression (26):
OXA1L, SMNDC1, FASTKD5, LDHD, IARS2, CNDP2, DNAJA3, IDH1, SUPV3L1, REEP5, WASHC4, ZDHHC6, VAT1, TRIB3, SLC7A5, MRPS2, TXNDC9, MAD2L1BP, SARAF, PLK1, GTF2H1, HJURP, GIN1, PCNA, SYF2,
TIMM8A
